Set: AA-99-HG96_10uM
Species: Homo sapiens
Database: Harmonizome dataset NIBR DRUG-seq U2OS MoA Box Gene Expression Profiles
Description: Dose=10uM, Amperozide, Dopamine D2 Antagonists;5-HT2A Antagonists targeting HTR1E, HTR1F (Novartis, 73333)
Link: https://pubchem.ncbi.nlm.nih.gov/compound/73333
Set type: drug perturbation
Association: gene-drug perturbation associations by differential expression of gene following drug perturbation
Measurement: gene expression by RNA-seq

Increased expression (54):
RPL28 RPL18A RPS5 C12orf57 RPS10-NUDT3 RPL13A BLOC1S1 RPL31 FAU RPS18 C19orf33 RPLP2 RPL18 RPS13 RPS9 RPS3 MRPL13 MIEN1 MT2A TXNRD2 RPS16 VPS28 FES RPS29 RPS19
NDUFA11 LGALS1 RPS15 RPL37 NOC4L RPL15 TMSB10 UBC SLC25A6 DEFB103B MCRIP1 ARL2 UPP1 RPS28 DTYMK ANXA2 KRT81 PHPT1 NPC2 UFSP2 RPL19 IFITM3 MZT2B APRT BAX
SDC4 RPA3 ATP6V0B ATP5MC2

Decreased expression (25):
- ABCF2 (ATP binding cassette subfamily F member 2)
- ESYT1 (extended synaptotagmin 1)
- EBNA1BP2 (EBNA1 binding protein 2)
- ELAC2 (elaC ribonuclease Z 2)
- HNRNPA2B1 (heterogeneous nuclear ribonucleoprotein A2/B1)
- HNRNPDL (heterogeneous nuclear ribonucleoprotein D like)
- PGK1 (phosphoglycerate kinase 1)
- RAB5C (RAB5C, member RAS oncogene family)
- SMARCC2 (SWI/SNF related BAF chromatin remodeling complex subunit C2)
- EFNA3 (ephrin A3)
- TGFB1 (transforming growth factor beta 1)
- TGFBR2 (transforming growth factor beta receptor 2)
- FAM168B (family with sequence similarity 168 member B)
- JMJD6 (jumonji domain containing 6, arginine demethylase and lysine hydroxylase)
- PFDN1 (prefoldin subunit 1)
- CCNYL1 (cyclin Y like 1)
- RNF34 (ring finger protein 34)
- VCP (valosin containing protein)
- MAGEH1 (MAGE family member H1)
- XRCC6 (X-ray repair cross complementing 6)
- NFKB1 (nuclear factor kappa B subunit 1)
- COQ5 (coenzyme Q5, methyltransferase)
- SV2A (synaptic vesicle glycoprotein 2A)
- CBX1 (chromobox 1)
- SPINDOC (spindlin interactor and repressor of chromatin binding)
